famotidine-6665
Homo sapiens, Harmonizome dataset CMAP Signatures of Differentially Expressed Genes for Small Molecules

Set type: small molecule perturbation
Association: gene-small molecule associations by differential expression of gene following small molecule perturbation
Measurement: gene expression by microarray

Increased expression (98):
- ADAM12 (ADAM metallopeptidase domain 12)
- ANP32A-IT1 (ANP32A intronic transcript 1)
- BAIAP3 (BAI1 associated protein 3)
- BRSK2 (BR serine/threonine kinase 2)
- BTNL8 (butyrophilin like 8)
- C11orf16 (chromosome 11 open reading frame 16)
- CAMK2A (calcium/calmodulin dependent protein kinase II alpha)
- CASR (calcium sensing receptor)
- CBFA2T2 (CBFA2/RUNX1 partner transcriptional co-repressor 2)
- CBLIF (cobalamin binding intrinsic factor)
- CCR7 (C-C motif chemokine receptor 7)
- CNPY4 (canopy FGF signaling regulator 4)
- COL14A1 (collagen type XIV alpha 1 chain)
- CRHR2 (corticotropin releasing hormone receptor 2)
- CYP17A1 (cytochrome P450 family 17 subfamily A member 1)
- DAPK2 (death associated protein kinase 2)
- DAPK3 (death associated protein kinase 3)
- DICER1 (dicer 1, ribonuclease III)
- DSC1 (desmocollin 1)
- EFNB1 (ephrin B1)
- ENPP2 (ectonucleotide pyrophosphatase/phosphodiesterase 2)
- F2RL2 (coagulation factor II thrombin receptor like 2)
- FAM149A (family with sequence similarity 149 member A)
- FAM149B1 (family with sequence similarity 149 member B1)
- FBXO40 (F-box protein 40)
- FCGR2C (Fc gamma receptor IIc (gene/pseudogene))
- FGF22 (fibroblast growth factor 22)
- FGF8 (fibroblast growth factor 8)
- FOS (Fos proto-oncogene, AP-1 transcription factor subunit)
- FOXO4 (forkhead box O4)
- GCNT4 (glucosaminyl (N-acetyl) transferase 4)
- GRM1 (glutamate metabotropic receptor 1)
- GRM7 (glutamate metabotropic receptor 7)
- GTF2A1 (general transcription factor IIA subunit 1)
- HAP1 (huntingtin associated protein 1)
- HECW1 (HECT, C2 and WW domain containing E3 ubiquitin protein ligase 1)
- HLA-DPA1 (major histocompatibility complex, class II, DP alpha 1)
- HNRNPD (heterogeneous nuclear ribonucleoprotein D)
- HTR7 (5-hydroxytryptamine receptor 7)
- IGFBP7 (insulin like growth factor binding protein 7)
- IKZF1 (IKAROS family zinc finger 1)
- INPP5J (inositol polyphosphate-5-phosphatase J)
- KCNJ13 (potassium inwardly rectifying channel subfamily J member 13)
- KCNJ15 (potassium inwardly rectifying channel subfamily J member 15)
- KCNJ5 (potassium inwardly rectifying channel subfamily J member 5)
- KIR2DL3 (killer cell immunoglobulin like receptor, two Ig domains and long cytoplasmic tail 3)
- KLF9 (KLF transcription factor 9)
- KLK13 (kallikrein related peptidase 13)
- KLRF1 (killer cell lectin like receptor F1)
- KMT2A (lysine methyltransferase 2A)
- LBX1 (ladybird homeobox 1)
- LILRB3 (leukocyte immunoglobulin like receptor B3)
- LLGL1 (LLGL scribble cell polarity complex component 1)
- LMOD1 (leiomodin 1)
- LOC100131532 (uncharacterized LOC100131532)
- LRRN3 (leucine rich repeat neuronal 3)
- MAPK8 (mitogen-activated protein kinase 8)
- MCFD2 (multiple coagulation factor deficiency 2, ER cargo receptor complex subunit)
- MOGAT2 (monoacylglycerol O-acyltransferase 2)
- MPZ (myelin protein zero)
- MRPL20 (mitochondrial ribosomal protein L20)
- MTSS2 (MTSS I-BAR domain containing 2)
- MYO7B (myosin VIIB)
- NCAM1 (neural cell adhesion molecule 1)
- NIPAL2 (NIPA like domain containing 2)
- NOX1 (NADPH oxidase 1)
- NR1H4 (nuclear receptor subfamily 1 group H member 4)
- PENK (proenkephalin)
- PFKFB2 (6-phosphofructo-2-kinase/fructose-2,6-biphosphatase 2)
- PFKFB4 (6-phosphofructo-2-kinase/fructose-2,6-biphosphatase 4)
- PIGO (phosphatidylinositol glycan anchor biosynthesis class O)
- PMP2 (peripheral myelin protein 2)
- POU6F1 (POU class 6 homeobox 1)
- PPP2R5A (protein phosphatase 2 regulatory subunit B'alpha)
- PRIM2 (DNA primase subunit 2)
- PTPN11 (protein tyrosine phosphatase non-receptor type 11)
- QPCT (glutaminyl-peptide cyclotransferase)
- RPL10L (ribosomal protein L10 like)
- S100A11 (S100 calcium binding protein A11)
- SAA3P (serum amyloid A3, pseudogene)
- SCAND2P (SCAN domain containing 2 pseudogene)
- SCGB1D2 (secretoglobin family 1D member 2)
- SIGLEC8 (sialic acid binding Ig like lectin 8)
- SLAMF8 (SLAM family member 8)
- SNTB1 (syntrophin beta 1)
- SPARCL1 (SPARC like 1)
- SSX1 (SSX family member 1)
- SSX3 (SSX family member 3)
- TAF1C (TATA-box binding protein associated factor, RNA polymerase I subunit C)
- TG (thyroglobulin)
- TIMP4 (TIMP metallopeptidase inhibitor 4)
- TNNT3 (troponin T3, fast skeletal type)
- TNPO2 (transportin 2)
- TPM2 (tropomyosin 2)
- TRAF3IP3 (TRAF3 interacting protein 3)
- TRIM49 (tripartite motif containing 49)
- TTLL4 (tubulin tyrosine ligase like 4)
- VPS53 (VPS53 subunit of GARP complex)

Decreased expression (99):
ABCC5, ACADS, ACADSB, ADGRG2, ANXA2P1, APOL6, ARHGEF26, ATAD5, ATF7IP2, AXIN1, B4GALNT1, BTBD8, C14orf93, C1S, CCT6B, CHMP1A, CNN2, CNTNAP1, CYP7B1, DENND2B, DLL3, EPPK1, ERF, ETNK2, FBXL7,
FMO4, FZD3, GDAP1, GLS2, GLT8D2, GMPR, GNAZ, GPC3, GRAMD1C, GSTCD, GTF2H2B, HDAC7, HLX, HOMER2, HOXA2, HOXA4, HOXC8, IQSEC2, KIAA0319L, KIAA0513, KIAA0753, KMT5A, LIG4, LIPG, LMNB1,
LMO7, LNPEP, LOC730101, MFHAS1, MRM1, NR3C2, NSD1, NUDT6, OR7E47P, PLCG2, POLM, POLR1HASP, POMT2, PRB3, PRKX, PTK6, PTPRE, RAB11FIP5, RHOBTB2, RPH3AL, SCEL, SERINC5, SERPINB2, SHROOM2, SLC12A9,
SLC25A40, SLC2A10, SLC9A8, SYNGR3, THBS3, TMC7, TMEM131L, TMSB15A, TOM1, TPST2, TRDMT1, TRMT9B, TUBA4B, USP18, VPS39, VWA1, XRCC3, ZBTB44, ZMYM3, ZNF215, ZNF510, ZNF528, ZNF76, ZW10
